# CRCGN014_HEPG2_24H:C11

Organism: Homo sapiens
Source: Harmonizome dataset Carcinogenome Chemical Perturbation Carcinogenicity Signatures
Set type: small molecule perturbation
Association: gene-small molecule perturbation associations by differential expression of gene following small molecule perturbation
Measurement: gene expression by L1000 assay

o-nitrosotoluene 40.8 um perturbation at 24 h in HEPG2 (Carcinogenome)

Increased expression (30):
GPER1, STK10, NUDT9, RPL39L, LCN2, CCL2, MYLK, AMDHD2, GATA3, HMOX1, UBQLN2, CSK, LPAR2, CEBPZ, TIAM1, TXNRD1, PIH1D1, HLA-DRA, PFKL, DCUN1D4, PRKCH, BPHL, ABCB6, PRR15L, UGDH,
SATB1, BLCAP, AAMP, ZNF589, MOK

Decreased expression (19):
PCCB, ZNF586, C5, TUBB6, ST6GALNAC2, CNDP2, CHIC2, PCNA, EIF5, LDHD, PTPRK, DERA, HERPUD1, PLEKHJ1, TOR1A, SNX11, CEMIP, TLR4, RBMX2
